Gene list: Torkinib_NCI-H1573
Species: Homo sapiens
Database: Harmonizome dataset Tahoe Therapeutics Tahoe 100M Perturbation Atlas
Description: Torkinib perturbation in NCI-H1573 cell line (Tahoe Therapeutics)
Set type: drug perturbation
Association: gene-drug perturbation associations by differential expression of gene following drug perturbation
Measurement: gene expression by RNA-seq

Increased expression (100):
ARIH1, CXCL8, ENO1, HSP90AA1, HSP90B1, FTH1, MCL1, GRAMD1B, HSP90AB1, CEMIP, MYOF, HSPA8, KCNMA1, RPS3, PCBP2, PABPC1, RPS12, POTEF, SIK3, HIVEP2, PPP1R15A, EEF1A1, NPM1, ETS1, SAMD4A,
SMAD3, STC1, TNFAIP8, ERRFI1, RPL37A, CUL4A, SEMA3C, RPL3, RPS6, RPS4X, BNIP3L, LOC112694756, MLF1, SOD2, SLTM, HOMER1, ATF4, FOS, RPL7, ITPR2, RPL11, IMMP2L, ABTB2, HBP1, NFKBIA,
RPS17, AKAP12, RPS8, ENSA, NFKB1, RPS27, RPLP1, EIF5, HSPD1, ATF6, EZR, COXFA4L3, SMYD3, ARRDC3, USP9X, HNRNPDL, RPLP0, RPL12, HYOU1, MT2A, EIF4G2, DNAJC5, FAM107B, TBC1D15, PYGL,
RACK1, PITPNC1, FNIP1, MYH9, GOLGB1, EXT1, BMP6, NR4A3, NR3C1, PM20D1, ATP1A4, CAPZA2, ABL2, ELL2, DYNC1H1, DNAJA1, RAD51B, EEF2, TNFAIP3, MSN, YWHAG, GPC5, ANO6, SLC9D1, NFE2L1

Decreased expression (100):
- ERO1A (endoplasmic reticulum oxidoreductase 1 alpha)
- TXNRD1 (thioredoxin reductase 1)
- PTPRM (protein tyrosine phosphatase receptor type M)
- LRP1B (LDL receptor related protein 1B)
- EGFR (epidermal growth factor receptor)
- ASPH (aspartate beta-hydroxylase)
- LAMC2 (laminin subunit gamma 2)
- NDRG1 (N-myc downstream regulated 1)
- CAV1 (caveolin 1)
- LMO7 (LIM domain 7)
- TMSB10 (thymosin beta 10)
- H1-0 (H1.0 linker histone)
- OSMR (oncostatin M receptor)
- AHNAK (AHNAK nucleoprotein)
- DDX17 (DEAD-box helicase 17)
- EFNA5 (ephrin A5)
- GAPDH (glyceraldehyde-3-phosphate dehydrogenase)
- CD55 (CD55 molecule (Cromer blood group))
- SLC7A11 (solute carrier family 7 member 11)
- ZMYND8 (zinc finger MYND-type containing 8)
- PDLIM5 (PDZ and LIM domain 5)
- EGR1 (early growth response 1)
- PATJ (PATJ crumbs cell polarity complex component)
- CEACAM6 (CEA cell adhesion molecule 6)
- THSD4 (thrombospondin type 1 domain containing 4)
- TMEM165 (transmembrane protein 165)
- PTPN12 (protein tyrosine phosphatase non-receptor type 12)
- ACTG1 (actin gamma 1)
- PKM (pyruvate kinase M1/2)
- SCEL (sciellin)
- VCL (vinculin)
- ANXA2 (annexin A2)
- SRGAP1 (SLIT-ROBO Rho GTPase activating protein 1)
- CES1 (carboxylesterase 1)
- WASF2 (WASP family member 2)
- SEMA4B (semaphorin 4B)
- GSK3B (glycogen synthase kinase 3 beta)
- TPT1 (tumor protein, translationally-controlled 1)
- AKR1C1 (aldo-keto reductase family 1 member C1)
- RICTOR (RPTOR independent companion of MTOR complex 2)
- GPRC5A (G protein-coupled receptor class C group 5 member A)
- USP53 (ubiquitin specific peptidase 53)
- NAMPT (nicotinamide phosphoribosyltransferase)
- FBXO11 (F-box protein 11)
- ARHGAP32 (Rho GTPase activating protein 32)
- BRWD3 (bromodomain and WD repeat domain containing 3)
- CEACAM5 (CEA cell adhesion molecule 5)
- PTGS2 (prostaglandin-endoperoxide synthase 2)
- CUX1 (cut like homeobox 1)
- S100A10 (S100 calcium binding protein A10)
- GNAS (GNAS complex locus)
- CCND1 (cyclin D1)
- LAMA4 (laminin subunit alpha 4)
- CCNL1 (cyclin L1)
- PRKCA (protein kinase C alpha)
- MGAT4C (MGAT4 family member C)
- BIRC3 (baculoviral IAP repeat containing 3)
- GNPDA1 (glucosamine-6-phosphate deaminase 1)
- MYO1D (myosin ID)
- NABP1 (nucleic acid binding protein 1)
- MKI67 (marker of proliferation Ki-67)
- DOCK5 (dedicator of cytokinesis 5)
- ZMYM2 (zinc finger MYM-type containing 2)
- RAB27B (RAB27B, member RAS oncogene family)
- PDE8A (phosphodiesterase 8A)
- LPP (LIM domain containing preferred translocation partner in lipoma)
- AGR2 (anterior gradient 2, protein disulphide isomerase family member)
- MYL12A (myosin light chain 12A)
- BRWD1 (bromodomain and WD repeat domain containing 1)
- PHLDB2 (pleckstrin homology like domain family B member 2)
- NRIP1 (nuclear receptor interacting protein 1)
- RIN2 (Ras and Rab interactor 2)
- TMTC2 (transmembrane O-mannosyltransferase targeting cadherins 2)
- MAML3 (mastermind like transcriptional coactivator 3)
- CYP24A1 (cytochrome P450 family 24 subfamily A member 1)
- ZFAND6 (zinc finger AN1-type containing 6)
- TNS3 (tensin 3)
- AGAP1 (ArfGAP with GTPase domain, ankyrin repeat and PH domain 1)
- RAB10 (RAB10, member RAS oncogene family)
- RBPJ (recombination signal binding protein for immunoglobulin kappa J region)
- NT5C2 (5'-nucleotidase, cytosolic II)
- KCMF1 (potassium channel modulatory factor 1)
- SCD (stearoyl-CoA desaturase)
- BAIAP2L1 (BAR/IMD domain containing adaptor protein 2 like 1)
- ANKHD1 (ankyrin repeat and KH domain containing 1)
- BIRC6 (baculoviral IAP repeat containing 6)
- ITGB1 (integrin subunit beta 1)
- ST14 (ST14 transmembrane serine protease matriptase)
- MCTP1 (multiple C2 and transmembrane domain containing 1)
- RAB1A (RAB1A, member RAS oncogene family)
- IGFBP3 (insulin like growth factor binding protein 3)
- LIMCH1 (LIM and calponin homology domains 1)
- ARHGEF12 (Rho guanine nucleotide exchange factor 12)
- SHANK2 (SH3 and multiple ankyrin repeat domains 2)
- LAMB3 (laminin subunit beta 3)
- NCOA7 (nuclear receptor coactivator 7)
- BRIP1 (BRCA1 interacting DNA helicase 1)
- TBC1D8 (TBC1 domain family member 8)
- BBX (BBX high mobility group box domain containing)
- NCOA3 (nuclear receptor coactivator 3)
